Organism: Homo sapiens
Source: Harmonizome dataset LINCS L1000 CMAP Chemical Perturbation Consensus Signatures
Set type: small molecule perturbation
Association: gene-small molecule associations by differential expression of gene following small molecule perturbation
Measurement: gene expression by L1000 assay

Increased expression (1):
PSMD2

Set: zearalenone
A macrolide comprising a fourteen-membered lactone fused to 1,3-dihydroxybenzene; a potent estrogenic metabolite produced by some Giberella species. (Chemical Entities of Biological Interest Ontology, CHEBI_10106)
